Organism: Homo sapiens
Source: CM4AI KOLF21J CRISPRi Gene Perturbation Atlas, Harmonizome

Up-regulated genes (237):
NEUROD4, WBP2NL, TUBB2A, SLC25A52, ACVRL1, SPACDR, NAB1, ARSF, POMT1, NPSR1, CASS4, ETV3L, RXFP2, TMEM132C, ADAT3, FBXL6, MTCL1, PSMA8, CSNK2A2IP, F2RL3, MASP2, TBC1D3B, SLITRK3, INSYN1, NPAP1,
GDPD3, SLC39A5, DNAI7, CXCL16, CMPK2, PCID2, TRIM7, MUC13, ADRB2, TBX20, RFPL3, WDR87, DOCK7, TMEM215, PTPN22, VMO1, SMIM22, C10orf90, DBH, NXPH3, BICD2, EIF4A1, KASH5, GABRG1, MUC6,
DSG1, MEI1, NR4A3, FNIP2, CPO, RPL11, RANBP3L, CERS1, COX8C, PDYN, UNC93A, ARHGEF12, C9orf152, TNFSF13, TBC1D28, NRSN1, CD96, OMA1, DDC, SERPINB4, IFI35, MLANA, EXOC2, TLE5, DMC1,
ZC3H8, CCNP, NPAS4, HSP90AB1, TMEM128, CSDC2, RTKN, ZNF385B, FH, PNMA6A, GTF2E2, FBXO28, STXBP4, CHST5, SLC2A5, RNF113B, MYO7A, ECT2L, PTGIS, ZNF132, ERICH6, CEP295NL, RELN, POLR3A, FAM9B,
DDN, RIPPLY2, PKHD1L1, CD93, MAT2B, ITGA11, SOX14, GABBR2, MAPK10, HLA-C, PLA2G5, PF4V1, MR1, SHE, FAM131C, HAL, ATP1A4, CBR1, SLC7A9, NTRK2, TSPAN15, CDT1, WFDC11, EDN3, AGTR1,
RBM44, ABCG8, PDRG1, TXNDC8, BHLHE40, TMEM225B, SELENOV, CHRM2, AVPR2, APBB1IP, PCIF1, BTNL2, PLA2G4A, AGBL4, SPDYC, RICTOR, ITGAL, TMEM184A, SAMHD1, CRYBB1, HIP1, TTLL8, OR52P1, TMEM119, UCN,
ERAL1, CLEC16A, CHRND, PDCD1LG2, FCGR3A, BCL2L10, LY6H, CXCR4, FBXO47, ARL6IP4, ICAM5, NRROS, C22orf31, CD5, UCHL1, MISP3, LY6G5C, DPEP1, MAL, MBLAC1, IRX4, MAP1LC3C, CCN5, MAGEB17, ABCB1,
RPL13, LONRF1, TSSK1B, GATAD2A, ARRDC2, OAS3, RFC1, OR10G3, CFC1, ZNF233, TAF9B, TTK, FGD4, TCN1, CD70, CST1, BTNL9, SERPINB11, MACROD2, MMP13, NRXN3, IRX1, RPL36A, LPGAT1, A1CF,
LMOD3, TBC1D3L, LRATD1, SDR9C7, RPSA, TSNAXIP1, MRPS7, SPDYE9, KIF19, GUCY2D, A1BG, DAND5, BNIPL, NXPE1, STRIT1, MT1M, HPGD, TUT4, SPATA22, BMP3, REN, TRIM72, TMPRSS11F, OSBPL10, OR2F1,
CDH5, ZNF791, SULT2A1, CNNM4, SMIM35, PGR, IFIT2, PBOV1, FGD2, MCHR1, BNC2, OR56A3

Silenced gene: L3HYPDH
